ALDH16A1
Homo sapiens, CM4AI KOLF21J CRISPRi Gene Perturbation Atlas, Harmonizome

Up-regulated genes (209):
ABCD2 ABCG8 ACAT2 ACTL10 ADH1A ADISSP ADTRP AGBL1 ALOX15 ALOX5AP ANGPTL6 ANP32E ANXA13 APH1A APOL6 ARHGDIG ARMCX5-GPRASP2 ASCL5 ATOSA ATP10B ATP2B3 ATP5PF AZGP1 B4GALNT1 BCL7B
BHLHA9 BST2 BTBD16 C17orf78 C20orf144 C2CD4A C6orf58 CACNG2 CALCRL CALML5 CD24 CDKN2C CEMP1 CFHR3 CFHR5 CHRNA2 CLNK COMMD5 COX5B CPOX CRISP1 CXCR4 CYP4A11 DCAF4L1 DDX49
DEFB124 DISC1 DKK1 DNAAF6 DNM1 DNMT3L DRC5 DSG1 DUSP9 DYDC1 EEF2KMT EFCAB7 ENTPD8 EPX FABP9 FAM209A FAM81B FCRL2 FFAR1 FFAR4 FGFBP3 FOXF2 FSCN2 GALNT6 GAS2L2
GC GFI1B GLIPR1L2 GOLGA6A GOLGA6B GOLGA7B GOLGA8T GPRC5A GRXCR1 GYS2 HNF4G HSPB2 IGIP IGSF11 IL1R1 IP6K3 KBTBD12 KCNA6 KCNE2 KCNK9 KLRK1 KPTN KRABD5 LAIR1 LHFPL6
LIMS3 LIPC LSR LY6G6C MBD4 MBLAC1 MEP1B MET MIOX MMP10 MTERF1 MTNR1B MUC5B MYL4 NCR3 NFILZ NKAPL NMUR2 NPIPA7 NRN1 NTRK3 NWD2 NXNL1 OOSP3 OR2B6
OR52A5 OR52K1 OSGIN1 OSR2 PAGE4 PCDHGA4 PCDHGB3 PDCD1LG2 PDE6A PGA5 PPEF2 PRICKLE4 PROZ PRR18 PRSS57 PRUNE2 PSG3 PTCRA PTF1A PTP4A1 PTPN20 PWWP2A RALGAPB RANBP3L RGS7BP
RNASE6 RNF141 ROPN1 SCG2 SCGN SCNN1G SDF2L1 SDHAF3 SERPINC1 SETSIP SHD SHISA8 SIGLEC15 SLC22A13 SLC22A24 SLC22A6 SLC25A23 SLC30A4 SLCO5A1 SLX1B SMC6 SMIM30 SOWAHB SPANXN3 SPATA4
SPDYE21 SPINK9 SSBP1 STRN3 SYCP1 TCTN1 TECRL TEX26 THPO TLX3 TM4SF20 TMC2 TMEM31 TMIGD3 TMPRSS7 TNFRSF6B TNFSF18 TPTE TTC21B TTC9B UBA52 USP50 VIP VWA3A VWF
WSB2 YIPF7 ZC2HC1B ZMYND15 ZNF467 ZNF703 ZNF705D ZNF775 ZNF91
